Organism: Homo sapiens
Source: Harmonizome dataset Tahoe Therapeutics Tahoe 100M Perturbation Atlas
Set type: drug perturbation
Association: gene-drug perturbation associations by differential expression of gene following drug perturbation
Measurement: gene expression by RNA-seq

Increased expression (100):
ATAD2, EXT1, KMT2C, MBNL2, DSCAM, GFPT1, GOLGA4, KDM2A, P4HB, FNDC3B, PCBP2, DNAJC3, PABPC1, HSP90AB1, KDM6A, TSC22D2, HSP90B1, LDHA, APLP2, CCNY, HNRNPA1, PDIA3, PTK2, ANKRD11, PPP1R15A,
DIAPH3, NDRG1, HSPA9, NUP58, EEF1A1, FAM13A, HYOU1, FAM91A1, IARS1, B2M, AKAP9, SPAG9, RTN3, HELZ, ZFAND3, KMT2E, PAWR, FOSB, SUCO, BRD2, EEF2, DIAPH1, PDS5B, HERPUD1, FBXO32,
PELI1, CCNL1, BIRC6, ARID4B, PTEN, OGA, IFRD1, SREK1, PIK3C2A, TMEM65, RPL21, PDIA6, ARHGAP26, HMGCS1, NCKAP1, USP3, PUM2, TAF15, CDK8, YME1L1, SND1, SPINT2, HNRNPC, COPA, NBAS,
VEGFA, FXR1, KRT8, RBM33, ZNF292, ASCC3, XPO1, TPM3, FHIP1A, EIF4B, RBPJ, RTN4, RREB1, CNOT1, UBR5, NCAPG2, PHF20L1, PCCA, NPM1, ZNF638, PPP6R3, EIF3H, TTC3, CALU, SUZ12

Decreased expression (100):
- TPT1 (tumor protein, translationally-controlled 1)
- LAMA4 (laminin subunit alpha 4)
- PTMA (prothymosin alpha)
- SLC12A2 (solute carrier family 12 member 2)
- ST3GAL1 (ST3 beta-galactoside alpha-2,3-sialyltransferase 1)
- TMSB10 (thymosin beta 10)
- CD55 (CD55 molecule (Cromer blood group))
- ACTN4 (actinin alpha 4)
- HSPA5 (heat shock protein family A (Hsp70) member 5)
- EGR1 (early growth response 1)
- RPS24 (ribosomal protein S24)
- PLAUR (plasminogen activator, urokinase receptor)
- ARL6IP1 (ARL6 interacting reticulophagy regulator 1)
- TRIB1 (tribbles pseudokinase 1)
- SLC45A4 (solute carrier family 45 member 4)
- MAML3 (mastermind like transcriptional coactivator 3)
- NAALADL2 (N-acetylated alpha-linked acidic dipeptidase like 2)
- KLF3 (KLF transcription factor 3)
- ZBTB20 (zinc finger and BTB domain containing 20)
- KRT20 (keratin 20)
- H1-0 (H1.0 linker histone)
- CENPF (centromere protein F)
- CYP3A5 (cytochrome P450 family 3 subfamily A member 5)
- NECTIN2 (nectin cell adhesion molecule 2)
- PRKN (parkin RBR E3 ubiquitin protein ligase)
- LOC102724023 (glutamine amidotransferase class 1 domain containing 3B)
- PITPNC1 (phosphatidylinositol transfer protein cytoplasmic 1)
- TMEM123 (transmembrane protein 123)
- ASPM (assembly factor for spindle microtubules)
- ID1 (inhibitor of DNA binding 1)
- C6orf132 (chromosome 6 open reading frame 132)
- YWHAZ (tyrosine 3-monooxygenase/tryptophan 5-monooxygenase activation protein zeta)
- SEMA4B (semaphorin 4B)
- POF1B (POF1B actin binding protein)
- TNFRSF21 (TNF receptor superfamily member 21)
- LRRFIP1 (LRR binding FLII interacting protein 1)
- SMAD3 (SMAD family member 3)
- TM4SF1 (transmembrane 4 L six family member 1)
- EZR (ezrin)
- ROCK2 (Rho associated coiled-coil containing protein kinase 2)
- MKI67 (marker of proliferation Ki-67)
- WNT2B (Wnt family member 2B)
- CENPE (centromere protein E)
- ABCC3 (ATP binding cassette subfamily C member 3)
- KLF10 (KLF transcription factor 10)
- ZMYND8 (zinc finger MYND-type containing 8)
- ETV6 (ETS variant transcription factor 6)
- STK24 (serine/threonine kinase 24)
- PTPRK (protein tyrosine phosphatase receptor type K)
- RPS6 (ribosomal protein S6)
- SULF2 (sulfatase 2)
- AREG (amphiregulin)
- CD2AP (CD2 associated protein)
- KLF6 (KLF transcription factor 6)
- PYGB (glycogen phosphorylase B)
- LMO7 (LIM domain 7)
- MYL12A (myosin light chain 12A)
- BAIAP2L1 (BAR/IMD domain containing adaptor protein 2 like 1)
- RPL35A (ribosomal protein L35a)
- ASPH (aspartate beta-hydroxylase)
- SLC38A1 (solute carrier family 38 member 1)
- CALM2 (calmodulin 2)
- RPL12 (ribosomal protein L12)
- TRAPPC9 (trafficking protein particle complex subunit 9)
- TUBB4B (tubulin beta 4B class IVb)
- RPL34 (ribosomal protein L34)
- DIAPH2 (diaphanous related formin 2)
- HMGB1 (high mobility group box 1)
- VIM (vimentin)
- NFE2L2 (NFE2 like bZIP transcription factor 2)
- SEPTIN9 (septin 9)
- BPTF (bromodomain PHD finger transcription factor)
- STAU1 (staufen double-stranded RNA binding protein 1)
- S100A10 (S100 calcium binding protein A10)
- ZBTB7A (zinc finger and BTB domain containing 7A)
- RHPN2 (rhophilin Rho GTPase binding protein 2)
- IMMP2L (inner mitochondrial membrane peptidase subunit 2)
- RPL6 (ribosomal protein L6)
- NTSR1 (neurotensin receptor 1)
- ATP1B1 (ATPase Na+/K+ transporting subunit beta 1)
- CCSER1 (coiled-coil serine rich protein 1)
- MIDN (midnolin)
- IRF2BP2 (interferon regulatory factor 2 binding protein 2)
- GSN (gelsolin)
- ABLIM1 (actin binding LIM protein 1)
- LMNA (lamin A/C)
- CYP1B1 (cytochrome P450 family 1 subfamily B member 1)
- RAD21 (RAD21 cohesin complex component)
- ITPR2 (inositol 1,4,5-trisphosphate receptor type 2)
- GAREM1 (GRB2 associated regulator of MAPK1 subtype 1)
- ZC3HAV1 (zinc finger CCCH-type containing, antiviral 1)
- IER3 (immediate early response 3)
- MLLT6 (MLLT6, PHD finger containing)
- ITGA1 (integrin subunit alpha 1)
- B4GALNT3 (beta-1,4-N-acetyl-galactosaminyltransferase 3)
- RPS25 (ribosomal protein S25)
- SLC38A2 (solute carrier family 38 member 2)
- FOXP1 (forkhead box P1)
- POMP (proteasome maturation protein)
- KLF13 (KLF transcription factor 13)

Set: Cytarabine (hydrochloride)_HT-29
Cytarabine (hydrochloride) perturbation in HT-29 cell line (Tahoe Therapeutics)
